Genes Up-Regulated In HD71Q Vs Normal GSE124664
Homo sapiens, Enrichr library HDSigDB Human 2021

Study: GSE124664
Set type: gene signatures collected for Huntington's disease research
Resource: https://www.hdinhd.org/

Genes (212):
ZNF99, XKR4, F8A2, NEAT1, PDCD6IP, TRIM69, PCDHB15, ACADS, DEPTOR, ACRBP, FOSL1, TSHZ2, PLCB1, RPS28, H3C15, H3C13, RASD1, RUMY2, AGPAT3, MANEAL, PDGFB, MLH3, EFCAB3, CLDN3, CYP4F11,
F12, TAS2R20, TMEM64, TAS2R46, JPX, ZNF709, H1-0, ZFP57, ZFP30, TAS2R43, TNFRSF10D, TRIM34, PRKN, NOXA1, IFIH1, SPATA20, MEIS3P2, TNFRSF10B, DPP7, TAS2R30, TMC4, MIR205HG, BBS2, ZNF729, ANKRD7,
C3, NLGN4X, CYP11A1, PLA2G2A, PARP12, TAS2R50, RN7SK, F8A1, TXLNG, TAS2R36, GRM6, FCSK, POU6F2, CCDC162P, RDM1, NUDT18, PCDH11X, NLGN4Y, XRRA1, DDIT4, GLDN, MAGEL2, NPR3, DHTKD1, ADORA2B,
IAH1, A4GALT, NDN, CYP27A1, DDB2, RUMY1, CDKN1A, RHOB, NPB, ICA1L, HRH2, GADD45B, TAS2R45, ALG10, NANOGP1, CTPS2, SCRN3, MXRA7, RBBP7, C1QTNF4, TAS2R33, OOEP, S100A11, DBX2, DOK1,
NANOGP8, ARL2, ZFX, POLD4, M1AP, PUDP, DDX43, TRPV4, NDFIP1, ANP32B, CEBPA, ZRSR2P1, CXCL6, GRPR, POLH, C2CD4A, FBXL16, CYP4F2, PIR, BICDL2, DNPH1, ZC3H6, CPXM2, OGDHL, PRODH,
RBM46, CLTRN, RUMY4, MED14, MEIS3P1, MEIOB, PTGR1, ATP12A, TNFRSF10A, CHRNA7, ZNF208, TMEM144, GRTP1, CXCL5, CRAT, CCDC158, H3C14, CYP4F12, ROBO3, PIWIL2, ZFHX4, H1-1, TDRD5, CALCRL, ADRB2,
CBLC, ANGPTL4, ID2, ZNF107, PLA2G6, F8A3, SPATA18, LHFPL1, ALG10B, HTR2C, RHOU, EPS8L2, ZNF91, PLS3, CDC42EP5, IER5L, TMEM132C, LOXL3, SYAP1, VWF, PRKY, TRIM61, TCL1A, PRKX, NANOG,
MEIS3, HMGCL, TAS2R19, NNAT, NIPSNAP2, TRAPPC9, HMX1, CHRFAM7A, OTOGL, MGMT, ONECUT1, BNIP3, ANK1, BCAS3, NHLH2, RUMY3, FBXW8, TNFRSF10C, NPY1R, KLHL4, SLC1A6, MACROD1, SDR42E1, ZRSR2, ELAVL4,
BBC3, ATP8B3, LINGO3, IL1RAP, REPS2, TAS2R31, PCDH10, XDH, CTCFL, PCDH11Y, GDF15, ZMAT3
